# BRD-A15131297_Benazepril hydrochloride_HEPG2_6.0_h_10.0_um

Organism: Homo sapiens
Source: Harmonizome dataset LINCS L1000 CMAP Signatures of Differentially Expressed Genes for Small Molecules
Set type: small molecule perturbation
Association: gene-small molecule associations by differential expression of gene following small molecule perturbation
Measurement: gene expression by L1000 assay

Increased expression (56):
1060P11.3, CA12, CA2, CD86, CD9, CDC42BPA, COL1A1, COL5A2, DCUN1D4, DEPTOR, DKK3, DNAJB6, EMX2, ESR1, FST, GAS6, GATA3, GJA1, GREM1, HLA-DQA1, HPGD, IGFBP5, IGHM, IGKV4-1, IGL,
JCHAIN, JUP, KRT14, KRT19, KRT20, KRT5, KRT6A, MICAL2, PCK1, PEA15, QPCT, RFTN1, RGCC, RGS4, RGS5, SCGB2A1, SCGB2A2, SEMA3C, SLC26A3, SLC27A3, SMC1A, SOSTDC1, SPINK1, TCF4, TFPI2,
THBS1, THY1, VCAN, VEGFA, XIST, ZFPM2

Decreased expression (34):
- PLAC8 (placenta associated 8)
- FOLR1 (folate receptor alpha)
- CDK6 (cyclin dependent kinase 6)
- ADGRA3 (adhesion G protein-coupled receptor A3)
- SPTBN1 (spectrin beta, non-erythrocytic 1)
- SELENOP (selenoprotein P)
- ARFIP2 (ARF interacting protein 2)
- MTA1 (metastasis associated 1)
- CTSC (cathepsin C)
- HSPA4L (heat shock protein family A (Hsp70) member 4 like)
- CXCL1 (C-X-C motif chemokine ligand 1)
- BST2 (bone marrow stromal cell antigen 2)
- TNFAIP8 (TNF alpha induced protein 8)
- KDM5D (lysine demethylase 5D)
- CSK (C-terminal Src kinase)
- ATP6V0E2 (ATPase H+ transporting V0 subunit e2)
- MLEC (malectin)
- SLC12A2 (solute carrier family 12 member 2)
- MT1E (metallothionein 1E)
- MCOLN1 (mucolipin TRP cation channel 1)
- SCGB1A1 (secretoglobin family 1A member 1)
- DDX3Y (DEAD-box helicase 3 Y-linked)
- EIF1AY (eukaryotic translation initiation factor 1A Y-linked)
- AGPAT5 (1-acylglycerol-3-phosphate O-acyltransferase 5)
- CSGALNACT1 (chondroitin sulfate N-acetylgalactosaminyltransferase 1)
- ACAA1 (acetyl-CoA acyltransferase 1)
- BAD (BCL2 associated agonist of cell death)
- TSPAN8 (tetraspanin 8)
- SORD (sorbitol dehydrogenase)
- RNASET2 (ribonuclease T2)
- YME1L1 (YME1 like 1 ATPase)
- ETS1 (ETS proto-oncogene 1, transcription factor)
- LPIN2 (lipin 2)
- ANXA3 (annexin A3)
